Organism: Homo sapiens
Source: Enrichr library LINCS L1000 Chem Pert
Set type: genes differentially expressed after treatment with a drug or compound
Resource: https://clue.io/

Up-regulated or higher (106):
PTGES, PRY, ATP11A, UBQLN2, ACSBG1, P4HA2, ADCY2, TFDP2, DRAM1, DDX18, KHDRBS3, ACSF2, PPAN, ADCYAP1, AMZ2, CLN3, DVL1, SMC1A, CRELD2, RNF34, CEP104, AP2S1, ANKRD12, C5, CDH3,
ADH5, CCL17, TCERG1, CAPZA2, PKP3, ERLIN1, AASS, RITA1, AKAP8L, CFH, GMPPA, CCR9, FNBP1, RBMX, AKAP9, ACTG1, DNAI2, B3GALT1, INVS, C6orf62, FAM131B, ERGIC3, MELK, NREP, FN1,
AZGP1P1, DTL, SH3BP5, C11ORF48, CCL25, LIMK1, ASRGL1, JPT2, PHGDH, PUF60, AMT, CACNA1G, ABCA1, PTK2B, BSPRY, VAV3, ARHGAP28, VAMP2, BIN1, ODR4, BNC2, HSPH1, ALDOB, EP300, HSP90B1,
POLD4, NR2F6, TMEM258, PMM2, ABCF2, MYO1F, ANXA11, IGHM, CASKIN2, FAM234B, DPM2, PNLIPRP2, CEP76, ASB4, CCND2, DAP, CALM3, VWA7, CRY2, ITGA2B, CD81, APOE, ELF5, LOXL1, EI24,
CDHR1, DICER1, HNF4G, EDEM3, HOMER2, ZNF586

Down-regulated or lower (48):
ABHD5, ACTB, ADAMTS2, AKR1C1, APOC1, ARF1, ASMT, B4GALT7, BMP7, CCDC33, CCDC40, CDC42BPA, COPB2, CRYZ, CTAG2, CTNNA1, CYP4A11, DCP1A, DCPS, DOT1L, EBP, EFNA4, ELF4, FAM53B, FFAR2,
GABRA4, GFPT1, HPCAL4, ITCH, KIAA0509, MAPKAPK2, NOS3, NTRK2, PCM1, PIK3R4, PLCB3, PSMD10, PSMG1, RBM6, SKIC2, SPAG7, TALDO1, TANC2, THAP9, TNFRSF4, TP53BP1, TRIB1, ZNF646

Set: CPC006 HT29 6H-elesclomol-10.0
